# CPC002 PC3 24H-bcl-2 inhibitor-10.0

Organism: Homo sapiens
Source: Enrichr library LINCS L1000 Chem Pert
Set type: genes differentially expressed after treatment with a drug or compound
Resource: https://clue.io/

Up-regulated or higher (19):
ABCA1, ADAM28, AKAP13, ALDH18A1, ATN1, CCL17, CCNC, CCND2, GRIN1, IFNA2, LHCGR, PKLR, PTK2B, RAD50, REEP4, TAF1A, WNT7A, WSB2, XK

Down-regulated or lower (5):
CDK10 NTRK2 RMC1 ADRB3 ECEL1
